Silenced gene: LAMC3
Species: Homo sapiens
Database: CM4AI KOLF21J CRISPRi Gene Perturbation Atlas, Harmonizome

Up-regulated genes (181):
ABCC9, ADAM7, ADAT3, ADH1A, ANKRD2, ANKRD34A, APOBEC1, ARID3C, ARRDC1, ASB15, ASCL5, BDKRB1, BDKRB2, BLOC1S5, BRF2, C19orf67, C20orf144, C2CD4B, CALHM1, CALHM5, CAMTA1, CAPSL, CASQ1, CATIP, CBX8,
CCDC89, CCL26, CD300LF, CD300LG, CD69, CD8B, CD8B2, CENPH, CHIT1, CHRM4, CLIP4, CRHBP, CTRC, CTSW, CXCR6, DAO, DAPL1, DHX9, DMRT1, DMRTC1B, DRC5, EIF4A3, ELOA2, EVPLL, FCER1A,
FRMD7, FUT6, GARIN1A, GJA9, GLUD2, GNG5B, GNRH2, GOLGA8R, GPR149, GPR35, H1-6, H2BC21, HGD, HLA-DPA1, HMX1, HORMAD2, HSD17B13, IFITM10, IGFL4, IGLL1, IHO1, IL1B, IRX1, ITGA8, ITGBL1,
KCNA7, KCNE2, KCNK9, KCNS2, KLRF2, KRTAP5-7, LAIR1, LCN15, LRRC15, LRRC24, MCAM, MED16, MIOX, MORC1, MPL, MRGPRX3, MRPS31, MTTP, MUCL1, MYH1, NAE1, NCAPG2, NCKAP1L, NIM1K, NLRP14,
NPTX1, NT5DC4, OAZ3, OCM2, OR1C1, OR2A25, OR2AT4, OR9Q1, ORM2, OTOP3, PALMD, PARP3, PAX6, PDCD1, PDE3B, PDGFC, PLAAT4, PLGLB2, POU4F2, PP2D1, PRAP1, PRF1, RFX6, RNF227, RNF39,
RRAS2, RS1, RSPH4A, SAG, SAXO2, SBSN, SETD7, SH3TC1, SLC28A3, SLC38A3, SLFN14, SNTN, SOX30, SPAAR, SPATA31H1, SPATS1, SPMIP9, SQOR, SSTR3, STX8, SULT2A1, SYT15, TAAR1, TBL1XR1, TBX5,
TCIRG1, TEKTL1, TEX101, THEM5, THSD8, TLDC2, TMEM132E, TMEM144, TMEM170B, TMEM89, TNFSF13, TNFSF14, TRPM1, TSSK1B, TTC6, TTC7A, TUBB4A, UBQLNL, UCN, UGT2B7, UMODL1, UTS2R, VAV1, VTCN1, VWA5B2,
WNT2, XCR1, XIRP2, ZC3H12D, ZNF605, ZNF692
